Set: LJP006 HA1E 24H-BMS-345541-3.33
Species: Homo sapiens
Database: Enrichr library LINCS L1000 Chem Pert
Set type: genes differentially expressed after treatment with a drug or compound
Resource: https://clue.io/

Up-regulated or higher (73):
- PTN (pleiotrophin)
- ABCG1 (ATP binding cassette subfamily G member 1)
- AXL (AXL receptor tyrosine kinase)
- NPDC1 (neural proliferation, differentiation and control 1)
- H2BC12 (H2B clustered histone 12)
- CXADR (CXADR cell adhesion molecule)
- KRT7 (keratin 7)
- GRAMD1C (GRAM domain containing 1C)
- A2M (alpha-2-macroglobulin)
- GNPTAB (N-acetylglucosamine-1-phosphate transferase subunits alpha and beta)
- AKR1B1 (aldo-keto reductase family 1 member B)
- PLAT (plasminogen activator, tissue type)
- IDH1 (isocitrate dehydrogenase (NADP(+)) 1)
- DNAJB6 (DnaJ heat shock protein family (Hsp40) member B6)
- ADGRG6 (adhesion G protein-coupled receptor G6)
- ANXA1 (annexin A1)
- H2AC6 (H2A clustered histone 6)
- PRUNE2 (prune homolog 2 with BCH domain)
- PRNP (prion protein (Kanno blood group))
- HBE1 (hemoglobin subunit epsilon 1)
- CSGALNACT1 (chondroitin sulfate N-acetylgalactosaminyltransferase 1)
- DENND2D (DENN domain containing 2D)
- PERP (p53 apoptosis effector related to PMP22)
- LEPR (leptin receptor)
- HSD17B11 (hydroxysteroid 17-beta dehydrogenase 11)
- KCND3 (potassium voltage-gated channel subfamily D member 3)
- GNAL (G protein subunit alpha L)
- KRT5 (keratin 5)
- LHX2 (LIM homeobox 2)
- JAG1 (jagged canonical Notch ligand 1)
- SLC15A2 (solute carrier family 15 member 2)
- TNFSF10 (TNF superfamily member 10)
- MAOA (monoamine oxidase A)
- SLPI (secretory leukocyte peptidase inhibitor)
- IFI16 (interferon gamma inducible protein 16)
- PLAC8 (placenta associated 8)
- CYP4B1 (cytochrome P450 family 4 subfamily B member 1)
- AKAP12 (A-kinase anchoring protein 12)
- SMARCA2 (SWI/SNF related BAF chromatin remodeling complex subunit ATPase 2)
- CXCL14 (C-X-C motif chemokine ligand 14)
- MAGEA3 (MAGE family member A3)
- GRIA2 (glutamate ionotropic receptor AMPA type subunit 2)
- AQP3 (aquaporin 3 (Gill blood group))
- IKBKB (inhibitor of nuclear factor kappa B kinase subunit beta)
- GLDC (glycine decarboxylase)
- MGLL (monoglyceride lipase)
- MAGEA6 (MAGE family member A6)
- IFI27 (interferon alpha inducible protein 27)
- SFN (stratifin)
- YBX3 (Y-box binding protein 3)
- TACSTD2 (tumor associated calcium signal transducer 2)
- PHKA1 (phosphorylase kinase regulatory subunit alpha 1)
- NTRK2 (neurotrophic receptor tyrosine kinase 2)
- STOM (stomatin)
- H2BC12L (H2B clustered histone 12 like)
- TP63 (tumor protein p63)
- VAT1 (vesicle amine transport 1)
- PTPRN2 (protein tyrosine phosphatase receptor type N2)
- TOB1 (transducer of ERBB2, 1)
- CELF2 (CUGBP Elav-like family member 2)
- VWA5A (von Willebrand factor A domain containing 5A)
- GPX3 (glutathione peroxidase 3)
- MYOF (myoferlin)
- CCND2 (cyclin D2)
- ARHGAP29 (Rho GTPase activating protein 29)
- CLU (clusterin)
- ARHGEF3 (Rho guanine nucleotide exchange factor 3)
- PRKAR2B (protein kinase cAMP-dependent type II regulatory subunit beta)
- GLUL (glutamate-ammonia ligase)
- RFK (riboflavin kinase)
- CD9 (CD9 molecule)
- COL4A5 (collagen type IV alpha 5 chain)
- GPM6A (glycoprotein M6A)

Down-regulated or lower (62):
ICAM1, PCOLCE, CA12, ANPEP, VEGFA, THTPA, SLC2A6, IFI30, SCD, TLE4, ACTB, FKBP11, ACADVL, LDLR, HACD1, AURKB, G0S2, NIPSNAP1, POLD4, TAF10, IGFBP5, TWIST1, CHAC1, PEG10, CADM1,
FKBP10, F13A1, ANKRD28, RELB, TPM1, EEF1D, COL1A1, H1-0, SLCO4A1, PHLDA1, THY1, LSS, ERGIC3, MYL9, ETFB, GSTA4, VCAN, LMCD1, CD99, SQLE, SLC25A11, PTGER3, EGF, HMGCS1, LOX,
IMPA2, INSIG1, HILPDA, COL5A1, CXCL12, VDAC1, PYCR1, STC1, FAP, GSTA1, OLFML2B, NAMPT
